CRCGN008_HEPG2_24H:I15
Homo sapiens, Harmonizome dataset Carcinogenome Chemical Perturbation Carcinogenicity Signatures

1-benzyl 2-butyl phthalate 5.28 um perturbation at 24 h in HEPG2 (Carcinogenome)

Set type: small molecule perturbation
Association: gene-small molecule perturbation associations by differential expression of gene following small molecule perturbation
Measurement: gene expression by L1000 assay

Increased expression (47):
- SQOR (sulfide quinone oxidoreductase)
- RPP38 (ribonuclease P/MRP subunit p38)
- UBQLN2 (ubiquilin 2)
- LCN2 (lipocalin 2)
- CRTAP (cartilage associated protein)
- ARL4C (ARF like GTPase 4C)
- CLPX (caseinolytic mitochondrial matrix peptidase chaperone subunit X)
- ANO10 (anoctamin 10)
- RRAGA (Ras related GTP binding A)
- PRR15L (proline rich 15 like)
- HERC6 (HECT and RLD domain containing E3 ubiquitin protein ligase family member 6)
- EPHA3 (EPH receptor A3)
- NMU (neuromedin U)
- SSBP2 (single stranded DNA binding protein 2)
- EGF (epidermal growth factor)
- BTK (Bruton tyrosine kinase)
- PRKCH (protein kinase C eta)
- TRAM2 (translocation associated membrane protein 2)
- STXBP2 (syntaxin binding protein 2)
- TBP (TATA-box binding protein)
- CHN1 (chimerin 1)
- SLC75A1 (solute carrier family 75 member 1)
- CDPF1 (cysteine rich DPF motif domain containing 1)
- KLHL9 (kelch like family member 9)
- STAT3 (signal transducer and activator of transcription 3)
- DYRK3 (dual specificity tyrosine phosphorylation regulated kinase 3)
- USP6NL (USP6 N-terminal like)
- BPHL (biphenyl hydrolase like)
- GPATCH8 (G-patch domain containing 8)
- TAC4 (tachykinin precursor 4)
- GNA15 (G protein subunit alpha 15)
- RRS1 (regulator of ribosome synthesis 1)
- SF3B4 (splicing factor 3b subunit 4)
- CD2AP (CD2 associated protein)
- PPP2R5E (protein phosphatase 2 regulatory subunit B'epsilon)
- ZNF318 (zinc finger protein 318)
- MCM3 (minichromosome maintenance complex component 3)
- ARHGAP9 (Rho GTPase activating protein 9)
- GLI2 (GLI family zinc finger 2)
- FLRT2 (fibronectin leucine rich transmembrane protein 2)
- P2RX4 (purinergic receptor P2X 4)
- EMSY (EMSY transcriptional repressor, BRCA2 interacting)
- ADAT1 (adenosine deaminase tRNA specific 1)
- CREG1 (cellular repressor of E1A stimulated genes 1)
- SUCO (SUN domain containing ossification factor)
- PDCD6IP (programmed cell death 6 interacting protein)
- YARS2 (tyrosyl-tRNA synthetase 2)

Decreased expression (51):
NUP85, TIMM9, PCNA, CAB39, ARID5B, PLEKHJ1, ZNF586, CDKN1B, CCNB1, TLE1, ITGB1BP1, ST6GALNAC2, SUPV3L1, FIS1, GNAS, MRPS7, TMEM94, CD58, PKIG, MRPL58, TLR4, LLGL2, BLCAP, CSDC2, PSMD10,
NLRP4, SLC39A14, SAP30BP, AZGP1, SUMO4, PDIA5, ACSM5, ATF5, ALDH1A1, KCTD2, SMC6, GGA3, ACOX1, ZW10, CYP4F3, RBM15, HSD17B3, H3-3B, TMEM248, CDR2L, MAP4K4, BLMH, SLC2A2, ZDHHC6, HELZ,
CES3
